Organism: Homo sapiens
Source: Harmonizome dataset Tahoe Therapeutics Tahoe 100M Perturbation Atlas
Set type: drug perturbation
Association: gene-drug perturbation associations by differential expression of gene following drug perturbation
Measurement: gene expression by RNA-seq

Increased expression (100):
- FNDC3B (fibronectin type III domain containing 3B)
- SCD (stearoyl-CoA desaturase)
- HSP90B1 (heat shock protein 90 beta family member 1)
- MBNL2 (muscleblind like splicing regulator 2)
- GFPT1 (glutamine--fructose-6-phosphate transaminase 1)
- HSPA5 (heat shock protein family A (Hsp70) member 5)
- FDPS (farnesyl diphosphate synthase)
- HMGCS1 (3-hydroxy-3-methylglutaryl-CoA synthase 1)
- P4HA1 (prolyl 4-hydroxylase subunit alpha 1)
- SREBF2 (sterol regulatory element binding transcription factor 2)
- NDRG1 (N-myc downstream regulated 1)
- ERO1A (endoplasmic reticulum oxidoreductase 1 alpha)
- PDIA3 (protein disulfide isomerase family A member 3)
- UBR2 (ubiquitin protein ligase E3 component n-recognin 2)
- GPCPD1 (glycerophosphocholine phosphodiesterase 1)
- MGAT5 (alpha-1,6-mannosylglycoprotein 6-beta-N-acetylglucosaminyltransferase)
- RBCK1 (RANBP2-type and C3HC4-type zinc finger containing 1)
- BTBD9 (BTB domain containing 9)
- ATP2C2 (ATPase secretory pathway Ca2+ transporting 2)
- RNF149 (ring finger protein 149)
- NEBL (nebulette)
- COPA (coat protein complex I subunit alpha)
- ACSS2 (acyl-CoA synthetase short chain family member 2)
- GOLGA4 (golgin A4)
- MSMO1 (methylsterol monooxygenase 1)
- B3GNT5 (UDP-GlcNAc:betaGal beta-1,3-N-acetylglucosaminyltransferase 5)
- ERRFI1 (ERBB receptor feedback inhibitor 1)
- ANXA1 (annexin A1)
- FEM1C (fem-1 homolog C)
- HYOU1 (hypoxia up-regulated 1)
- ABHD2 (abhydrolase domain containing 2, acylglycerol lipase)
- KMT2C (lysine methyltransferase 2C)
- DNAJC3 (DnaJ heat shock protein family (Hsp40) member C3)
- RAB6A (RAB6A, member RAS oncogene family)
- TTC3 (tetratricopeptide repeat domain 3)
- TSC22D2 (TSC22 domain family member 2)
- RTN4 (reticulon 4)
- ACSL3 (acyl-CoA synthetase long chain family member 3)
- NEDD9 (neural precursor cell expressed, developmentally down-regulated 9)
- SACK1B (scaffolding CK1 anchoring protein B)
- BNIP3L (BCL2 interacting protein 3 like)
- SEC24D (SEC24 homolog D, COPII component)
- PADI1 (peptidyl arginine deiminase 1)
- ESYT2 (extended synaptotagmin 2)
- KLF6 (KLF transcription factor 6)
- UACA (uveal autoantigen with coiled-coil domains and ankyrin repeats)
- SLC2A1 (solute carrier family 2 member 1)
- CDKN2A (cyclin dependent kinase inhibitor 2A)
- AKAP13 (A-kinase anchoring protein 13)
- B4GALT5 (beta-1,4-galactosyltransferase 5)
- ERC2 (ELKS/RAB6-interacting/CAST family member 2)
- LRRFIP1 (LRR binding FLII interacting protein 1)
- KANSL1 (KAT8 regulatory NSL complex subunit 1)
- MXD1 (MAX dimerization protein 1)
- BHLHE40 (basic helix-loop-helix family member e40)
- INSIG1 (insulin induced gene 1)
- CYTH1 (cytohesin 1)
- PLEKHA1 (pleckstrin homology domain containing A1)
- SRRM2 (serine/arginine repetitive matrix 2)
- PDK3 (pyruvate dehydrogenase kinase 3)
- SEL1L (SEL1L adaptor subunit of SYVN1 ubiquitin ligase)
- GBE1 (1,4-alpha-glucan branching enzyme 1)
- HSP90AB1 (heat shock protein 90 alpha family class B member 1)
- PACSIN2 (protein kinase C and casein kinase substrate in neurons 2)
- ADAM17 (ADAM metallopeptidase domain 17)
- DDIT4 (DNA damage inducible transcript 4)
- CDCP1 (CUB domain containing protein 1)
- RALGPS2 (Ral GEF with PH domain and SH3 binding motif 2)
- RREB1 (ras responsive element binding protein 1)
- FOSL2 (FOS like 2, AP-1 transcription factor subunit)
- RNF145 (ring finger protein 145)
- HIVEP3 (HIVEP zinc finger 3)
- HMGCR (3-hydroxy-3-methylglutaryl-CoA reductase)
- NUP58 (nucleoporin 58)
- TANC2 (tetratricopeptide repeat, ankyrin repeat and coiled-coil containing 2)
- HELZ (helicase with zinc finger)
- PPP1CB (protein phosphatase 1 catalytic subunit beta)
- MYO5B (myosin VB)
- PTPRJ (protein tyrosine phosphatase receptor type J)
- RFFL (ring finger and FYVE like domain containing E3 ubiquitin protein ligase)
- DST (dystonin)
- AHNAK (AHNAK nucleoprotein)
- NFE2L1 (NFE2 like bZIP transcription factor 1)
- MCTP2 (multiple C2 and transmembrane domain containing 2)
- UBA6 (ubiquitin like modifier activating enzyme 6)
- NDEL1 (nudE neurodevelopment protein 1 like 1)
- KDM6A (lysine demethylase 6A)
- SSR1 (signal sequence receptor subunit 1)
- TENT2 (terminal nucleotidyltransferase 2)
- LMTK2 (lemur tail kinase 2)
- GALNT3 (polypeptide N-acetylgalactosaminyltransferase 3)
- GRB10 (growth factor receptor bound protein 10)
- SNX13 (sorting nexin 13)
- CYP51A1 (cytochrome P450 family 51 subfamily A member 1)
- SERP1 (stress associated endoplasmic reticulum protein 1)
- LPIN1 (lipin 1)
- KCNK1 (potassium two pore domain channel subfamily K member 1)
- DSCAM (DS cell adhesion molecule)
- TPM3 (tropomyosin 3)
- ITPKA (inositol-trisphosphate 3-kinase A)

Decreased expression (100):
EPSTI1 STAT1 RNF213 B2M CHST11 VCL PARP14 SP100 TPT1 RIGI LCN2 XAF1 MX1 PTMA HLA-B SLC12A2 SYNE2 EXT1 EGR1 SQSTM1 INTS6 IFI6 MX2 GMDS EPHB2
GAPDH ACTG1 NFAT5 RAD51B HCN1 ZMYND8 ARHGAP26 STS PLSCR1 IFIT3 RPL7L1 MACC1 C6orf132 NCKAP5 TM4SF1 ATP11A LOC102724023 RABGAP1L PMP22 EIF2AK2 ANXA2 LYZ PHF3 NCOA7 SERINC5
MYO1E ANKRD10 SNTB1 PERP RAB7A MUC20 JUN SPATA13 GCLC ATP1B1 HLA-E FOXP1 RHOBTB3 MEIS2 TRERF1 AREG OAS1 RSAD2 DNAJC15 WSB1 ABLIM1 MAML2 ACTN4 RPL34 RUNX1
TNFRSF21 STAT3 NKD1 PLCB1 ETV6 IFIH1 CATSPERB HLA-C TJP1 DDX60L PLSCR2 SAMD12 OAS2 TRIM56 RPS24 ERBIN VMP1 ERN1 CLYBL DDX60 MAP3K5 EPB41L1 ZNFX1 TMC5 ZBTB20

Set: Pitavastatin (Calcium)_COLO 205
Pitavastatin (Calcium) perturbation in COLO 205 cell line (Tahoe Therapeutics)
